Organism: Homo sapiens
Source: Enrichr library LINCS L1000 Chem Pert
Set type: genes differentially expressed after treatment with a drug or compound
Resource: https://clue.io/

Up-regulated or higher (119):
- C11orf71 (chromosome 11 open reading frame 71)
- NOTCH1 (notch receptor 1)
- ALDH7A1 (aldehyde dehydrogenase 7 family member A1)
- CORO1A (coronin 1A)
- DKC1 (dyskerin pseudouridine synthase 1)
- NABP2 (nucleic acid binding protein 2)
- SLC25A5 (solute carrier family 25 member 5)
- APOE (apolipoprotein E)
- C2CD2L (C2CD2 like)
- DNAH3 (dynein axonemal heavy chain 3)
- AQP4 (aquaporin 4)
- DMTN (dematin actin binding protein)
- CAPN10 (calpain 10)
- CCDC59 (coiled-coil domain containing 59)
- PTK2B (protein tyrosine kinase 2 beta)
- ATP6V1D (ATPase H+ transporting V1 subunit D)
- KANSL1L (KAT8 regulatory NSL complex subunit 1 like)
- EHMT1 (euchromatic histone lysine methyltransferase 1)
- ARID1A (AT-rich interaction domain 1A)
- CHRDL1 (chordin like 1)
- PRCP (prolylcarboxypeptidase)
- CA5BP1 (carbonic anhydrase 5B pseudogene 1)
- DDX52 (DExD-box helicase 52)
- CD8B (CD8 subunit beta)
- NREP (neuronal regeneration related protein)
- MELK (maternal embryonic leucine zipper kinase)
- APOF (apolipoprotein F)
- FBXO24 (F-box protein 24)
- APBB2 (amyloid beta precursor protein binding family B member 2)
- DTX2 (deltex E3 ubiquitin ligase 2)
- EXOG (exo/endonuclease G)
- CCDC144A (coiled-coil domain containing 144A)
- CCNA1 (cyclin A1)
- KIR3DL1 (killer cell immunoglobulin like receptor, three Ig domains and long cytoplasmic tail 1)
- PROS1 (protein S)
- HIC2 (HIC ZBTB transcriptional repressor 2)
- CAMK2B (calcium/calmodulin dependent protein kinase II beta)
- UBE2C (ubiquitin conjugating enzyme E2 C)
- CA4 (carbonic anhydrase 4)
- NPEPL1 (aminopeptidase like 1)
- GINS3 (GINS complex subunit 3)
- CAPN9 (calpain 9)
- CHMP4A (charged multivesicular body protein 4A)
- DHRS12 (dehydrogenase/reductase 12)
- BSPRY (B-box and SPRY domain containing)
- PLPBP (pyridoxal phosphate binding protein)
- DGKE (diacylglycerol kinase epsilon)
- CRYGA (crystallin gamma A)
- COPS7B (COP9 signalosome subunit 7B)
- ANKRA2 (ankyrin repeat family A member 2)
- ANGEL2 (angel homolog 2)
- GNAI3 (G protein subunit alpha i3)
- CAPRIN1 (cell cycle associated protein 1)
- AKAP8L (A-kinase anchoring protein 8 like)
- HDAC6 (histone deacetylase 6)
- CMPK1 (cytidine/uridine monophosphate kinase 1)
- ARHGAP28 (Rho GTPase activating protein 28)
- ACADL (acyl-CoA dehydrogenase long chain)
- DRD1 (dopamine receptor D1)
- FNDC4 (fibronectin type III domain containing 4)
- MAP3K4 (mitogen-activated protein kinase kinase kinase 4)
- CDKN2A (cyclin dependent kinase inhibitor 2A)
- NAXD (NAD(P)HX dehydratase)
- GNAQ (G protein subunit alpha q)
- PLS1 (plastin 1)
- GOLGA1 (golgin A1)
- MTERF3 (mitochondrial transcription termination factor 3)
- GTF2E2 (general transcription factor IIE subunit 2)
- CDS2 (CDP-diacylglycerol synthase 2)
- IGHM (immunoglobulin heavy constant mu)
- OTUB1 (OTU deubiquitinase, ubiquitin aldehyde binding 1)
- TGM2 (transglutaminase 2)
- SPIDR (scaffold protein involved in DNA repair)
- OGFRL1 (opioid growth factor receptor like 1)
- GADD45A (growth arrest and DNA damage inducible alpha)
- FBXL12 (F-box and leucine rich repeat protein 12)
- CA12 (carbonic anhydrase 12)
- TEDC2 (tubulin epsilon and delta complex 2)
- COQ8A (coenzyme Q8A)
- TAFAZZIN (tafazzin, phospholipid-lysophospholipid transacylase)
- GRM1 (glutamate metabotropic receptor 1)
- CCND1 (cyclin D1)
- ARL4C (ARF like GTPase 4C)
- DAG1 (dystroglycan 1)
- FOXC2 (forkhead box C2)
- ISOC1 (isochorismatase domain containing 1)
- CACNB2 (calcium voltage-gated channel auxiliary subunit beta 2)
- REEP4 (receptor accessory protein 4)
- C9orf40 (chromosome 9 open reading frame 40)
- FUT1 (fucosyltransferase 1 (H blood group))
- ABR (ABR activator of RhoGEF and GTPase)
- PAGR1 (PAXIP1 associated glutamate rich protein 1)
- CCND2 (cyclin D2)
- CRISP1 (cysteine rich secretory protein 1)
- ASIP (agouti signaling protein)
- COPS8 (COP9 signalosome subunit 8)
- XK (X-linked Kx blood group antigen, Kell and VPS13A binding protein)
- RPA1 (replication protein A1)
- TMEM97 (transmembrane protein 97)
- HOMER3 (homer scaffold protein 3)
- CD3E (CD3 epsilon subunit of T-cell receptor complex)
- THAP12 (THAP domain containing 12)
- DSG2 (desmoglein 2)
- DICER1 (dicer 1, ribonuclease III)
- RREB1 (ras responsive element binding protein 1)
- AKR1C3 (aldo-keto reductase family 1 member C3)
- GYG2 (glycogenin 2)
- COL1A1 (collagen type I alpha 1 chain)
- C1QB (complement C1q B chain)
- ZNF586 (zinc finger protein 586)
- LAMA3 (laminin subunit alpha 3)
- CDH6 (cadherin 6)
- CLCN7 (Cl-/H+ antiporter 7)
- KAT2B (lysine acetyltransferase 2B)
- FBXL14 (F-box and leucine rich repeat protein 14)
- ZNF451 (zinc finger protein 451)
- CD93 (CD93 molecule)
- HSPH1 (heat shock protein family H (Hsp110) member 1)
- TMEM230 (transmembrane protein 230)

Down-regulated or lower (51):
- ACTR2 (actin related protein 2)
- ADD3 (adducin 3)
- ADM (adrenomedullin)
- ALMS1 (ALMS1 centrosome and basal body associated protein)
- ARHGAP25 (Rho GTPase activating protein 25)
- ARHGAP44 (Rho GTPase activating protein 44)
- ASGR1 (asialoglycoprotein receptor 1)
- AURKA (aurora kinase A)
- BAHCC1 (BAH domain and coiled-coil containing 1)
- BCKDK (branched chain keto acid dehydrogenase kinase)
- BCL10 (BCL10 immune signaling adaptor)
- CAMSAP1 (calmodulin regulated spectrin associated protein 1)
- CASP3 (caspase 3)
- CBX3 (chromobox 3)
- CDKN1C (cyclin dependent kinase inhibitor 1C)
- CGGBP1 (CGG triplet repeat binding protein 1)
- CHD3 (chromodomain helicase DNA binding protein 3)
- CISD1 (CDGSH iron sulfur domain 1)
- CROCC (ciliary rootlet coiled-coil, rootletin)
- CSPG5 (chondroitin sulfate proteoglycan 5)
- CYB561 (cytochrome b561)
- DAXX (death domain associated protein)
- DDX3X (DEAD-box helicase 3 X-linked)
- DMAC2L (distal membrane arm assembly component 2 like)
- DSP (desmoplakin)
- EHD2 (EH domain containing 2)
- EMC7 (ER membrane protein complex subunit 7)
- ERAP1 (endoplasmic reticulum aminopeptidase 1)
- FGA (fibrinogen alpha chain)
- GAPDH (glyceraldehyde-3-phosphate dehydrogenase)
- GNPDA1 (glucosamine-6-phosphate deaminase 1)
- H3C8 (H3 clustered histone 8)
- HLA-DMA (major histocompatibility complex, class II, DM alpha)
- JMJD6 (jumonji domain containing 6, arginine demethylase and lysine hydroxylase)
- LILRB3 (leukocyte immunoglobulin like receptor B3)
- LINC01565 (long independently transcribed non-coding RNA 1565)
- LYRM1 (LYR motif containing 1)
- MAPKAPK2 (MAPK activated protein kinase 2)
- METRN (meteorin, glial cell differentiation regulator)
- MST1R (macrophage stimulating 1 receptor)
- NRAS (NRAS proto-oncogene, GTPase)
- NUMA1 (nuclear mitotic apparatus protein 1)
- NUS1P3 (NUS1 pseudogene 3)
- NUSAP1 (nucleolar and spindle associated protein 1)
- PCM1 (pericentriolar material 1)
- RECK (reversion inducing cysteine rich protein with kazal motifs)
- RPN1 (ribophorin I)
- RRN3 (RNA polymerase I transcription factor RRN3)
- RUVBL1 (RuvB like AAA ATPase 1)
- SH3BP5 (SH3 domain binding protein 5)
- STAT5B (signal transducer and activator of transcription 5B)

Gene list: CPC009 PC3 6H-trichostatin a-10.0
